# BRD-K08547377_-666_A549_24.0_h_10.0_um

Organism: Homo sapiens
Source: Harmonizome dataset LINCS L1000 CMAP Signatures of Differentially Expressed Genes for Small Molecules
Set type: small molecule perturbation
Association: gene-small molecule associations by differential expression of gene following small molecule perturbation
Measurement: gene expression by L1000 assay

Increased expression (84):
- MME (membrane metalloendopeptidase)
- MICALL1 (MICAL like 1)
- RPS27L (ribosomal protein S27 like)
- SCPEP1 (serine carboxypeptidase 1)
- DHRS7 (dehydrogenase/reductase 7)
- LY75 (lymphocyte antigen 75)
- TFAP2B (transcription factor AP-2 beta)
- ABAT (4-aminobutyrate aminotransferase)
- TP53TG1 (TP53 target 1)
- GRN (granulin precursor)
- CD9 (CD9 molecule)
- KRT5 (keratin 5)
- CCND2 (cyclin D2)
- EPS8L2 (EPS8 signaling adaptor L2)
- LRP10 (LDL receptor related protein 10)
- FEZ1 (fasciculation and elongation protein zeta 1)
- CXADR (CXADR cell adhesion molecule)
- NEFH (neurofilament heavy chain)
- RASA4 (RAS p21 protein activator 4)
- PGAP3 (post-GPI attachment to proteins phospholipase 3)
- TIGAR (TP53 induced glycolysis regulatory phosphatase)
- SFN (stratifin)
- EPHA2 (EPH receptor A2)
- IRS2 (insulin receptor substrate 2)
- TOB1 (transducer of ERBB2, 1)
- TRIM22 (tripartite motif containing 22)
- SESN1 (sestrin 1)
- TDO2 (tryptophan 2,3-dioxygenase)
- ERBB2 (erb-b2 receptor tyrosine kinase 2)
- IER5 (immediate early response 5)
- FAS (Fas cell surface death receptor)
- SEMA3C (semaphorin 3C)
- CDKN1A (cyclin dependent kinase inhibitor 1A)
- CADM1 (cell adhesion molecule 1)
- 1060P11.3
- DNASE1L1 (deoxyribonuclease 1 like 1)
- S100A2 (S100 calcium binding protein A2)
- CCND1 (cyclin D1)
- TRIM29 (tripartite motif containing 29)
- GRB7 (growth factor receptor bound protein 7)
- ABCB6 (ATP binding cassette subfamily B member 6 (LAN blood group))
- SPARC (secreted protein acidic and cysteine rich)
- PDGFA (platelet derived growth factor subunit A)
- EYA1 (EYA transcriptional coactivator and phosphatase 1)
- FDXR (ferredoxin reductase)
- FBP1 (fructose-bisphosphatase 1)
- TP63 (tumor protein p63)
- NPEPL1 (aminopeptidase like 1)
- GADD45A (growth arrest and DNA damage inducible alpha)
- FTH1 (ferritin heavy chain 1)
- ZMAT3 (zinc finger matrin-type 3)
- KLF5 (KLF transcription factor 5)
- TP53I3 (tumor protein p53 inducible protein 3)
- DUSP3 (dual specificity phosphatase 3)
- C6orf62 (chromosome 6 open reading frame 62)
- INPP1 (inositol polyphosphate-1-phosphatase)
- LMNA (lamin A/C)
- PLXNB2 (plexin B2)
- NEBL (nebulette)
- NACC2 (NACC family member 2)
- CCDC92 (coiled-coil domain containing 92)
- F5 (coagulation factor V)
- TRIAP1 (TP53 regulated inhibitor of apoptosis 1)
- DKK3 (dickkopf Wnt signaling pathway inhibitor 3)
- S100A10 (S100 calcium binding protein A10)
- LTBP3 (latent transforming growth factor beta binding protein 3)
- PPL (periplakin)
- SC5D (sterol-C5-desaturase)
- RPS6KA1 (ribosomal protein S6 kinase A1)
- SERPINB5 (serpin family B member 5)
- PSMB8 (proteasome 20S subunit beta 8)
- DDB2 (damage specific DNA binding protein 2)
- RFX5 (regulatory factor X5)
- PI3 (peptidase inhibitor 3)
- PDXK (pyridoxal kinase)
- RSL1D1 (ribosomal L1 domain containing 1)
- FUCA1 (alpha-L-fucosidase 1)
- LDLR (low density lipoprotein receptor)
- TNFRSF10B (TNF receptor superfamily member 10b)
- ITGA3 (integrin subunit alpha 3)
- CHN1 (chimerin 1)
- MDM2 (MDM2 proto-oncogene)
- SLC38A1 (solute carrier family 38 member 1)
- CSTA (cystatin A)

Decreased expression (61):
ADD3, ADH1B, AMD1, AUTS2, CCN1, CCNB2, CCNE2, CD24, CDH11, CILP, COG7, CRYZ, CXCL1, CXCL12, CXCL14, EFEMP1, ENPP2, FABP5, FAM3C, FBN1, FUT8, GALNT6, GALNT7, GATA6, H2BC12,
IGL, KIF20A, LAPTM4B, LDB2, LTF, LXN, MAN1A1, MARCKS, MFAP5, MORF4L2, MXRA5, NAV3, NBN, NTS, OLFM1, OLR1, PDGFRA, PLAGL1, PLEKHJ1, PLK1, POLE2, PRKAR2B, PRSS2, RAP1GAP, RNF167,
RPIA, SPP1, STX1A, TARP, TBCB, TCF4, THBS1, TSPAN13, TSPAN3, VCAN, WFDC2
